# CPD002 MCF7 6H-benzethonium chloride-10.0

Organism: Homo sapiens
Source: Enrichr library LINCS L1000 Chem Pert
Set type: genes differentially expressed after treatment with a drug or compound
Resource: https://clue.io/

Up-regulated or higher (35):
- ASCL1 (achaete-scute family bHLH transcription factor 1)
- CPA2 (carboxypeptidase A2)
- ERLIN1 (ER lipid raft associated 1)
- EIF5A (eukaryotic translation initiation factor 5A)
- AP1M2 (adaptor related protein complex 1 subunit mu 2)
- ADH5 (alcohol dehydrogenase 5 (class III), chi polypeptide)
- MAPK13 (mitogen-activated protein kinase 13)
- INHBE (inhibin subunit beta E)
- EPB41L1 (erythrocyte membrane protein band 4.1 like 1)
- ASAH1 (N-acylsphingosine amidohydrolase 1)
- PRLH (prolactin releasing hormone)
- KLHL27 (kelch like family member 27)
- CACFD1 (calcium channel flower domain containing 1)
- ARID4B (AT-rich interaction domain 4B)
- TRIM13 (tripartite motif containing 13)
- GRIN1 (glutamate ionotropic receptor NMDA type subunit 1)
- DLEC1 (DLEC1 cilia and flagella associated protein)
- HLA-DRA (major histocompatibility complex, class II, DR alpha)
- COX7C (cytochrome c oxidase subunit 7C)
- CLEC7A (C-type lectin domain containing 7A)
- CDHR1 (cadherin related family member 1)
- MAMLD1 (mastermind like domain containing 1)
- CALU (calumenin)
- DHRS2 (dehydrogenase/reductase 2)
- NAXD (NAD(P)HX dehydratase)
- IL22RA1 (interleukin 22 receptor subunit alpha 1)
- ZNF132 (zinc finger protein 132)
- LYN (LYN proto-oncogene, Src family tyrosine kinase)
- HBB (hemoglobin subunit beta)
- NISCH (nischarin)
- TM9SF2 (transmembrane 9 superfamily member 2)
- BATF (basic leucine zipper ATF-like transcription factor)
- REX1BD (required for excision 1-B domain containing)
- ARHGAP33 (Rho GTPase activating protein 33)
- DIDO1 (death inducer-obliterator 1)

Down-regulated or lower (40):
AKR1B1, ALDH9A1, ALDOA, ALOX5AP, ARTN, ATP2B2, ATXN10, BMAL1, BTN2A2, CAPG, CD8B, CLEC1B, CYLD, DTNA, ENDOU, FOXJ2, G3BP1, HAVCR1, HSPH1, IGF2R, IGFBP1, INTS9, ITPR2, KCNK7, KLHL21,
MELK, NCR1, NOS3, PAICS, PAK4, PCLAF, PLEKHJ1, PLP1, RFPL2, RFX1, SERPINE1, SLC22A1, SLC30A10, SQLE, TXNRD1
